Organism: Homo sapiens
Source: Harmonizome dataset Tahoe Therapeutics Tahoe 100M Perturbation Atlas
Set type: drug perturbation
Association: gene-drug perturbation associations by differential expression of gene following drug perturbation
Measurement: gene expression by RNA-seq

Increased expression (100):
FAM13A ELL2 PDE4D SERPINE1 TRIO PDE10A HOOK2 CA8 KRT17 SPAG9 GAPDH RNF145 FTH1 TOP2A PABPC1 PLOD2 ARID5B P4HA1 OGA SPTBN1 SRRM2 PRKDC LRRFIP1 LSM14A NGLY1
PPP1R15A MCL1 FNDC3B HSP90AB1 ANLN CA12 IARS1 FNIP1 COLEC11 RABGEF1 CENPF HNRNPA2B1 KIF13B AFF1 HECTD1 TPD52 CXCL8 YTHDC1 PHF3 UBE2O KYNU NFKBIZ DST PDPK1 APP
CTNNA1 KMT2E PTK2 CRIM1 KCNMA1 UBE2E1 SGIP1 SLC25A36 UBR5 PLAUR BASP1 PLEKHA2 YWHAE ADNP ZNF207 MAST4 DTNA SLMAP TAF15 JUN DLC1 NALF1 PSME4 BHLHE40 ITGB1
ADAM17 RHEB CUL3 RBFOX2 PTEN ANKRD28 USP3 RAB1A TM4SF1 NFKB1 PICALM EGLN1 RBPJ MKI67 CHD1 RB1CC1 RAD21 RND3 SNX14 ACVR1 SEC63 CSNK1E TTC3 MMAB MAP4K5

Decreased expression (100):
ITGA2, NPEPPS, GRB10, LMO7, LAMB3, ATOSA, MAGI2, PITPNC1, CEACAM5, ZC3HAV1, PARD3, AHNAK, ABHD17C, MGAT5, CEMIP, RSAD2, LAMC2, TMTC2, IMMP2L, ITCH, HSP90B1, UBE2H, DOCK4, PRELID2, MYOF,
NEBL, SAMD4A, SEMA3C, GOLGB1, B4GALT5, SLC24A3, SMURF1, BMPR2, NBEA, SVIL, HOOK3, WARS1, BAIAP2L1, TXNRD1, BACE2, MAPK6, INPP4B, HLA-B, KIAA1217, TMEM41B, BTG1, ARID4B, XRN1, EPS8, PERP,
KDM7A, FMN1, SAMD9, GPRC5A, ZMYM2, MYO5A, KIAA1671, AKAP9, ADAM10, RCOR1, ITGA3, DSCAM, TANK, DOCK9, AKAP13, CSDE1, SMYD3, ITPR2, ZNF638, RUFY1, CDC42, IFI16, PATJ, SAR1A, MAML2,
ERO1A, PDIA4, DSG2, SNTB1, PIK3C2A, PHF21A, MACC1, RIGI, FOXO1, PAG1, GNB1, ATP2C2, CDK12, RBM47, ARHGAP26, SDC4, RREB1, AUTS2, SMG1, GULP1, MUC16, RNF213, PDIA3, MBD5, B2M

Set: Delamanid_NCI-H2122
Delamanid perturbation in NCI-H2122 cell line (Tahoe Therapeutics)
